NR2F2 knockdown 96h HT29
Homo sapiens, Enrichr library L1000 Kinase and GPCR Perturbations

Set type: genes differentially expressed after knockdown, knockout, mutation or overexpression of the named gene
Resource: https://clue.io/

Up-regulated or higher (300):
ATP12A SLC25A14 VWA7 GOSR2 PPP1R7 ARHGEF2 SLC66A3 F2RL3 NAG18 HR MBNL1 PDHA2 FBXW10B NLGN3 AARS1 LCOR EFCAB14 HPSE2 PRM2 ZNF202 ZNF695 KATNIP SLC34A1 TSC22D3 GCNT4
LIM2 AVPR1A BRAP PCDHB8 MYCNOS H2BC15 ZBTB7A ADAM18 RRBP1 IZUMO4 CYP2A13 SIRT4 STRADA EPHA5 MOGAT2 ATAD5 SAA3P DRICH1 ATXN8OS LOC100130741 RBM10 FLJ11292 LINC00652 H2BC3 CRYBG2
GNPTAB MAST2 OR1A2 PLXNB2 OR7E24 OR7E156P OR2F2 MYLK KIAA0087 LPAR4 SLC19A4P ARL15 THRB PRKAG2 EYA3 SAA4 H2BC14 TUBAL3 COX10 TSR3 VENTXP1 NEUROD6 MTSS2 IL25 B3GALT4
CNTLN WSCD2 TAF4B GAL3ST4 PHEX AHI1 SOX30 KRT19P2 GRM7 CSPG4 MAML3 MRPL34 CCNK DERA CHMP7 KERA RAD23A PSMC5 C2orf42 TCP11 ANKRD55 FFAR3 DESI1 CYLC2 H3C11
ZCWPW1 IFIH1 PSMD12 SPATA6L NYX PKDREJ MECP2 CYP2U1 FGF23 NPLOC4 BTN2A3P BTG4 ZC2HC1C LOC100131532 PRSS53 BMP3 AKIRIN2-AS1 NPHS1 EVI5 NEU2 TEX28 GRIA1 LOC441601 OTUD7B BAG3
SLC25A31 KLHL26 CELSR1 CC2D1A UPK3A DEPDC1 GRK4 DDX49 FLJ20712 FBXO4 DOT1L SLC1A7 EZH1 LOC441204 UBQLN3 DDX42 SMARCAL1 TAPT1 POM121L2 HCG4B ZNF287 TECTA PART1 STAP2 PAX4
SLC25A30 AURKC FRMPD4 ADGB ZNF749 CDC20 IFNW1 ADARB2 FGFR2 TRPV5 CDKN2A GADD45A OR6A2 COPS3 NIPAL3 RUNX2 TBC1D22A LOC100131298 HTATSF1 WRNIP1 TNNI3K CEBPD FETUB CYP2F1 TOP3A
APBA1 LRRC8B BTN1A1 B3GALT2 FMNL1 COPS7A OR1E1 LATS1 RNPS1 CCDC82 CLN8 GPR75 HERC6 ZSCAN32 LINC01963 SQSTM1 PVT1 ARHGEF26 TMEM109 NKIRAS2 ASIC2 MYO7B THRA SLC12A3 SUPT20H
FOXN3-AS2 SYCP1 ACTL7A ZNF343 CDKL5 PHF7 TAS2R3 RFX3 ADAM5 FMO6P CATR1 CBR3 TEX41 PPBPP2 LINC00837 VIPAS39 ARMH3 GPR45 RANBP17 RYR2 OR2S2 GPR3 LDHAL6B KIF26B VSX1
XPC HSPA12A TIGD6 ABCC9 TSSK2 CCR4 SMAD5-AS1 DCHS1 MAU2 AP4E1 PSMD4 THOC5 HCN4 TRIM48 NCLN RBM34 CALCR ESRRA MSH4 TBX5 POLD4 THPO ABHD8 LMAN2 SMIM2
MC2R ACO2 H1-5 ADGRV1 APBB2 GABRQ ZNRF4 RGS12 ECH1 FOXD2 VPS45 H2BC13 CHMP4A DNAI2 GRIN2B CLSPN BAIAP2 SPP1 FOXD3 ENOX2 ARB2A MGC4859 DCAF1 TAS2R14 NFKBIB
PRPS1L1 STAG3L4 PCDHGB5 ADCY10 TULP2 GPR37L1 DKFZP434C153 TCTA PLA2R1 DHX29 SZT2 RBKS COL11A1 CHRNB4 BTNL3 IL22 H2AC17 CDH9 CSN2 CHD2 NPVF CTNNBIP1 LOC100505960 PKD1L1-AS1 OR1G1

Down-regulated or lower (300):
TP53BP1 RPL35A ZNF250 TBC1D29P CCDC134 RHPN1-AS1 ELP6 FOXH1 FHL3 RPS12 PBX2 KIR2DL2 USP19 FFAR2 SLC49A3 RAD51 SPN VN1R1 VAPB TPT1 TFDP3 SMIM14 PECR IGHV5-78 RPL37
ANK1 BFSP2 UBE2C AFF2 UBE3C NKAIN1 C5AR2 NMRK2 EIF4E2 HTT AAK1 CER1 BCL2L10 MASP1 CHRD TBX10 DDX51 MKRN2 KCNK15 POGZ LOC647070 MLL4 SHH LRP10 RPL27
ACVR1B DMC1 GTSE1 RPS3A ESPN BLVRA CDCA8 CDK1 ULK4 RHEB RPL9 SLC35A1 SCIN LRRN2 HTR7P1 HSD17B11 CR1 LILRB1 FBXL18 DNAH2 TASOR ARMC7 RPL23A FGF17 CACNG1
RIF1 PIDD1 GNAT1 DRC4 LY6G6E RREB1 TRAIP INPP5B WNT6 RPL7 HAUS5 KCNC4 KIR2DS2 LOC100131825 RPS15 WDR62 GNAS FOXL1 ROS1 ARIH2 C2CD5 NPY2R ETV3 LOC100130331 RPS2P45
CHRNE LPGAT1 GDNF SMAD6 KIR2DL1 CUL4A TIPARP RPL32 TMA7 KIR3DL3 KCNA4 ZNF142 GRIP1 TMC7 COA1 AVP REST RPS24 PGP N4BP2L1 IGHG1 KIF20B SPDEF STMN1 COG2
SLC24A1 JPH3 RPS8 NCOA3 ZNF446 ANKRD34C ZNF467 UTF1 SRSF5 U2AF2 ITGA2B PPY2P LY9 UCP3 RBMX OR1F2P CYP1A2 EXOG FOXE3 EEF1A1 CDK13 ABT1 RPL14 RPS10 CCDC92
TRBV10-2 ZBP1 PRDM16 PHF8 CCNF BRS3 SNRPN VPS53 MERTK FHL5 NRF1 MAP2K5 TRIP11 CDX4 FUZ QARS LBR ISG20L2 MTHFD2 RPS23 KIR2DS5 TNFRSF21 ENTREP2 PDE11A TMEM50A
CDADC1 MED27 TAAR2 OR2H2 TBC1D2B PRKN HOXD13 SPTLC2 TRMO OR52A1 OSM CSK YY1 FLJ21369 ADRA1D PHAF1 KLHL9 PIGC RPL7A GRTP1 SLC12A4 FAM110D NSDHL IMPG2 MAPKAPK2
PATZ1 PRDM9 GOLGA8A DDR1-DT ATP6V0A2 SCN2B RNF2 TDRD1 HTR1E SYT2 ZFP37 EFNA2 RPS15A SMAD9 KCNC2 TRIM46 AOC2 NUP153 RPUSD2 AGRP RPS7 NSUN7 LOC100294145 KIR2DS1 GSN-AS1
GIPR AGAP2 GRM1 OPRL1 NUDT7 CCNB1 IL12A SACM1L ZFP36 RAD54L2 LOC100287483 ATG10 PLCB2 RPL30 ANO2 EIF3F TEX10 TBC1D19 BRSK2 KLHL29 LINC01587 MAPK8IP1 WDR4 ZNF276 RPLP1
RPS18 KCNJ14 CABP2 DCAKD CDC25B MAG WNT8B HMGCR KLF12 BTK CCIN EXTL3 TAS2R7 KLK15 MYT1L ELSPBP1 TRPC7 SARDH SLC5A7 ZNF362 SNRNP40 CACNA1E CCNB2 RPL41 RPS29
MEGF8 ADPRH OR7C1 TMCO1 IFT22 GAPDH TIMELESS RPL29 SNTG2 HCN2 KRT84 DLG4 TXNRD2 DGCR6L ATP5MC2 DENND2D BTF3 LPCAT4 NKX2-5 UNC45A ING1 KRT35 ATP2B3 RPS13 ERC2-IT1
